Organism: Homo sapiens
Source: Harmonizome dataset NIBR DRUG-seq U2OS MoA Box Gene Expression Profiles
Set type: drug perturbation
Association: gene-drug perturbation associations by differential expression of gene following drug perturbation
Measurement: gene expression by RNA-seq

Increased expression (8):
- UBC (ubiquitin C)
- NDUFA11 (NADH:ubiquinone oxidoreductase subunit A11)
- OSCAR (osteoclast associated Ig-like receptor)
- FAU (FAU ubiquitin like and ribosomal protein S30 fusion)
- RPL18A (ribosomal protein L18a)
- RPL37A (ribosomal protein L37a)
- NDUFB10 (NADH:ubiquinone oxidoreductase subunit B10)
- C19orf33 (chromosome 19 open reading frame 33)

Decreased expression (25):
- ITGB1BP1 (integrin subunit beta 1 binding protein 1)
- FBXO22 (F-box protein 22)
- CLTC (clathrin heavy chain)
- KCTD20 (potassium channel tetramerization domain containing 20)
- FLNB (filamin B)
- HNRNPAB (heterogeneous nuclear ribonucleoprotein A/B)
- MAP4K2 (mitogen-activated protein kinase kinase kinase kinase 2)
- LSM5 (LSM5 homolog, U6 small nuclear RNA and mRNA degradation associated)
- CCDC85C (coiled-coil domain containing 85C)
- TMEM126A (transmembrane protein 126A)
- DHRS2 (dehydrogenase/reductase 2)
- RPS6KA1 (ribosomal protein S6 kinase A1)
- RAB5IF (RAB5 interacting factor)
- CELF1 (CUGBP Elav-like family member 1)
- IER2 (immediate early response 2)
- SFPQ (splicing factor proline and glutamine rich)
- GRN (granulin precursor)
- NAA60 (N-alpha-acetyltransferase 60, NatF catalytic subunit)
- PIM3 (Pim-3 proto-oncogene, serine/threonine kinase)
- RTL8C (retrotransposon Gag like 8C)
- GABARAP (GABA type A receptor-associated protein)
- SUMO4 (small ubiquitin like modifier 4)
- TMEM14A (transmembrane protein 14A)
- PRKRIP1 (PRKR interacting protein 1)
- ARF6 (ARF GTPase 6)

Set: AA-45-AA67_0.01uM
Dose=0.01uM, Fluorouracil, thymidylate synthase targeting TYMS (Novartis, 3385)
Link: https://pubchem.ncbi.nlm.nih.gov/compound/3385
